Set: LJP005 A375 24H-torin-2-0.37
Species: Homo sapiens
Database: Enrichr library LINCS L1000 Chem Pert
Set type: genes differentially expressed after treatment with a drug or compound
Resource: https://clue.io/

Up-regulated or higher (105):
C3, ITPR3, TFPI2, CSNK2A2, TTC17, HLA-DRA, NEAT1, NR3C1, LDB3, CCNB1IP1, HNRNPD, HLA-DPA1, RIOK3, CAPN3, DES, TAF1D, SQSTM1, PILRB, LOC100507619, GATAD1, STX1A, STMN2, PCLO, RSRP1, AKAP12,
AHNAK2, PARP6, TNFAIP2, ICAM1, SNHG32, NOP53, NT5E, PTPRM, PERP, DNAJB2, IRS2, NR4A2, SSPN, LGR5, EIF3D, ANXA4, EIF4B, NR4A3, VPS13C, RAB11FIP2, FHL2, CCDC92, STK39, ISG20, PTPRO,
CD55, PKD1P1, PPL, MLPH, SNAP25, IFRD1, SLC16A6, ERGIC3, N4BP2L2, NPIPA1, SERPINF1, KLF5, NUPR1, LOC399491, UFM1, TGFBR3, GADD45A, ASS1, TPSAB1, NEFH, PLN, MAFF, PPP1R15A, SYBU, TYRP1,
FLG, ATF4, POLR1D, NPDC1, NRN1, ZNF451, PGGHG, CAPN1, CFD, CROCCP2, LETMD1, CTSK, NPC1, TPPP3, CHRDL1, FBLN1, EPS8, SLC35E2B, RSL1D1, MSLN, TMC5, GSE1, ANKRD10, DDIT3, TSPAN4,
TPSB2, GULP1, IMPDH2, RNMT, SORBS2

Down-regulated or lower (98):
- AK4 (adenylate kinase 4)
- AKR1C3 (aldo-keto reductase family 1 member C3)
- ALDOB (aldolase, fructose-bisphosphate B)
- ALDOC (aldolase, fructose-bisphosphate C)
- ANP32E (acidic nuclear phosphoprotein 32 family member E)
- ANPEP (alanyl aminopeptidase, membrane)
- ARHGDIB (Rho GDP dissociation inhibitor beta)
- ASF1B (anti-silencing function 1B histone chaperone)
- ASPM (assembly factor for spindle microtubules)
- ATAD2 (ATPase family AAA domain containing 2)
- AURKA (aurora kinase A)
- B3GNT2 (UDP-GlcNAc:betaGal beta-1,3-N-acetylglucosaminyltransferase 2)
- BBOX1 (gamma-butyrobetaine hydroxylase 1)
- BUB1 (BUB1 mitotic checkpoint serine/threonine kinase)
- CA12 (carbonic anhydrase 12)
- CA2 (carbonic anhydrase 2)
- CCNA2 (cyclin A2)
- CCNF (cyclin F)
- CDC25A (cell division cycle 25A)
- CDC25B (cell division cycle 25B)
- CDCA3 (cell division cycle associated 3)
- CDK1 (cyclin dependent kinase 1)
- CDKN3 (cyclin dependent kinase inhibitor 3)
- CENPA (centromere protein A)
- CEP55 (centrosomal protein 55)
- CHEK2 (checkpoint kinase 2)
- CTSC (cathepsin C)
- CTSZ (cathepsin Z)
- CYP1B1 (cytochrome P450 family 1 subfamily B member 1)
- DEFB1 (defensin beta 1)
- DLGAP5 (DLG associated protein 5)
- ECI2 (enoyl-CoA delta isomerase 2)
- EFEMP1 (EGF-like fibulin extracellular matrix protein 1)
- EFHD1 (EF-hand domain family member D1)
- ELAVL1 (ELAV like RNA binding protein 1)
- FAM162A (family with sequence similarity 162 member A)
- FBP1 (fructose-bisphosphatase 1)
- FEN1 (flap structure-specific endonuclease 1)
- GATM (glycine amidinotransferase)
- GLIPR1 (GLI pathogenesis related 1)
- GSTA1 (glutathione S-transferase alpha 1)
- H4C3 (H4 clustered histone 3)
- HEG1 (heart development protein with EGF like domains 1)
- HSPA14 (heat shock protein family A (Hsp70) member 14)
- ID3 (inhibitor of DNA binding 3)
- IGFBP2 (insulin like growth factor binding protein 2)
- KIF11 (kinesin family member 11)
- KIF14 (kinesin family member 14)
- KIF20A (kinesin family member 20A)
- KPNA2 (karyopherin subunit alpha 2)
- LMNB1 (lamin B1)
- LMO2 (LIM domain only 2)
- LPL (lipoprotein lipase)
- LSM1 (LSM1 homolog, mRNA degradation associated)
- MALL (mal, T cell differentiation protein like)
- MATN2 (matrilin 2)
- MCM10 (minichromosome maintenance 10 replication initiation factor)
- MCM4 (minichromosome maintenance complex component 4)
- MKI67 (marker of proliferation Ki-67)
- MLLT11 (MLLT11 transcription factor 7 cofactor)
- MT1X (metallothionein 1X)
- MYBL2 (MYB proto-oncogene like 2)
- NCAPG (non-SMC condensin I complex subunit G)
- NES (nestin)
- NRIP1 (nuclear receptor interacting protein 1)
- OIP5 (Opa interacting protein 5)
- OXTR (oxytocin receptor)
- PBX1 (PBX homeobox 1)
- PCK1 (phosphoenolpyruvate carboxykinase 1)
- PFKFB3 (6-phosphofructo-2-kinase/fructose-2,6-biphosphatase 3)
- PGK1 (phosphoglycerate kinase 1)
- PLIN2 (perilipin 2)
- PLK1 (polo like kinase 1)
- PLOD2 (procollagen-lysine,2-oxoglutarate 5-dioxygenase 2)
- PODXL (podocalyxin like)
- POLE2 (DNA polymerase epsilon 2, accessory subunit)
- PPP2R1B (protein phosphatase 2 scaffold subunit Abeta)
- PRDX1 (peroxiredoxin 1)
- PTHLH (parathyroid hormone like hormone)
- RBP1 (retinol binding protein 1)
- RIN2 (Ras and Rab interactor 2)
- RRM2 (ribonucleotide reductase regulatory subunit M2)
- SCD (stearoyl-CoA desaturase)
- SELENOT (selenoprotein T)
- SHCBP1 (SHC binding and spindle associated 1)
- SKP2 (S-phase kinase associated protein 2)
- SLC39A8 (solute carrier family 39 member 8)
- SNRPG (small nuclear ribonucleoprotein polypeptide G)
- SORL1 (sortilin related receptor 1)
- SPARC (secreted protein acidic and cysteine rich)
- SPC25 (SPC25 component of NDC80 kinetochore complex)
- STMN1 (stathmin 1)
- SUB1 (SUB1 regulator of transcription)
- TIAM1 (TIAM Rac1 associated GEF 1)
- TPM4 (tropomyosin 4)
- TRAPPC4 (trafficking protein particle complex subunit 4)
- TUBG1 (tubulin gamma 1)
- WT1 (WT1 transcription factor)
